Gene set: BRD-K08252256_-666_MCF7_24.0_h_10.0_um
Species: Homo sapiens
Database: Harmonizome dataset LINCS L1000 CMAP Signatures of Differentially Expressed Genes for Small Molecules
Set type: small molecule perturbation
Association: gene-small molecule associations by differential expression of gene following small molecule perturbation
Measurement: gene expression by L1000 assay

Increased expression (11):
MCOLN1, SPRED2, ZEB1, TFAP2A, POLD4, PDZD2, TCF4, MME, 1060P11.3, ANO1, SCGB2A1

Decreased expression (11):
- RNF167 (ring finger protein 167)
- STOM (stomatin)
- EDF1 (endothelial differentiation related factor 1)
- TM4SF1 (transmembrane 4 L six family member 1)
- TENT5A (terminal nucleotidyltransferase 5A)
- AKR1C3 (aldo-keto reductase family 1 member C3)
- GPRC5A (G protein-coupled receptor class C group 5 member A)
- VCAN (versican)
- TGFBI (transforming growth factor beta induced)
- GALC (galactosylceramidase)
- MMP12 (matrix metallopeptidase 12)
